Compound: ribavirin
Species: Homo sapiens
Database: DSigDB
Evidence: expression signature from Connectivity Map microarrays

Down in HL60 cells (3):
- IL1B (interleukin 1 beta)
- CCL2 (C-C motif chemokine ligand 2)
- ENPP2 (ectonucleotide pyrophosphatase/phosphodiesterase 2)

Up in HL60 cells (29):
DUSP1, IL13RA1, PRKAR2B, FLT3, SDC2, CD163, LPL, PSTPIP2, AREG, THBS1, FKBP5, OLAH, ZBTB16, RHOB, FPR1, ADORA3, KLF9, CXCR4, MAFB, ACSL1, SMARCA2, SAMSN1, PER1, TPST1, IL1R2,
RHOH, TSC22D3, CLTCL1, CPM
